# CPC006 A375 24H-vorinostat-11.1

Organism: Homo sapiens
Source: Enrichr library LINCS L1000 Chem Pert
Set type: genes differentially expressed after treatment with a drug or compound
Resource: https://clue.io/

Up-regulated or higher (238):
BZW1, XK, ITM2B, DLGAP4, DLGAP1, TGOLN2, TCP11L1, ANKRA2, DSG2, SRCAP, DYRK2, CIZ1, FBXL12, DICER1, ATP6V0A2, TCTA, HSPA1L, ADAM17, PTK2B, TRIM2, ABL1, TMT1A, BNIP3, MRPL24, GK,
KCNQ1, PAGR1, MRM1, PVALB, KAZN, KDM6A, PPP2R3B, MACO1, ZNF586, NSG2, LMX1B, EP400, RELB, LAMB4, EDA, NPAS1, ALDH3A1, CCND1, MTCL2, FEZ2, TLR5, TRAM2, IL16, ATP2B1, HSPH1,
ARMC1, STUM, NR4A3, OPRM1, HNF4G, VCAM1, AIRIM, INTS9, OAT, P2RX5, DCAF6, SLC26A1, CXCL11, PSORS1C2, ARHGAP33, AKAP9, COL1A1, ENPP1, DCTN5, CAPG, CDKN2A, CLDN18, CACNA1D, NAXD, GSC2,
AFF1, ADCY9, CLN5, NCR1, BTF3P11, CFH, OGFRL1, CHRND, ARSD, TAF1A, IFNGR1, NPM1, LSM14A, TMEM230, CCDC59, AOX1, CHRDL1, ZNF816, PIN1P1, TAF5, L1CAM, C1QA, NRTN, C11orf71, ACOX1,
FRMPD1, C1QB, CREBL2, ASPH, EI24, ADRA1A, GOLGA1, ODR4, KCNJ13, COPS7B, NEU2, HLA-DRA, BAHCC1, NABP1, COPS8, ETV2, CDC14B, ABR, DCTD, DECR2, ALDH7A1, H2AX, MXI1, CACNB2, GNB5,
AKR1C2, ATXN2L, RAD50, ZNF821, CLIP1, DST, AHCYL2, ITGB1BP1, GPD2, ZNF83, CDC20, ARHGAP12, DUSP22, BATF, LAP3, ATP6V0E1, CDS2, C2CD3, BAP1, CBFA2T2, WSB1, ITGB5, EMG1, CXCL5, EDEM3,
MELK, ANKRD26, HMGXB4, AKAP8L, EPS8L1, CRH, KLHL35, SPP1, BCL7C, KIF18B, PCNA, IDUA, YME1L1, LDAH, CCDC86, WASHC3, ATAD2, MPC2, RRAGA, ARHGAP28, ITPK1, TLL2, DUSP5, ECH1, GTF2E2,
PRCP, CDK13, KCNF1, FAS, CAPN10, GNB1, PRDX3, CACNG5, HUS1, NOTCH1, GOLGB1, CACNA1F, CA12, NUSAP1, CCR9, IGHM, PDE3B, FAM53C, COPZ2, CLPX, BRD3OS, FOXC2, MRPS12, DR1, NR0B2,
CCND2, GP6, HAB1, GHR, TCP10L3, TFCP2, FAM174C, PNP, MCOLN1, PVR, CHD8, DLGAP2, UBE2C, APBB2, EIF4ENIF1, CPED1, CMAS, CCKBR, CREG1, DSTNP2, HS2ST1, CHCHD7, FAM66D, CLTA, AK2,
APOE, WWC2, NR0B1, CLCN7, ALDH1L1, ATP6AP2, PPT1, ENDOU, MARS1, APMAP, ZNF492, PROM1, JAG2

Down-regulated or lower (297):
AASDHPPT, ACSBG1, ACTB, ACTN4, ACTR2, ACTR5, ACVR1, ADAM5, ADAMTS9, ADCY2, ADGRB3, ADGRE3, ADGRE5, AKAP6, ALX3, AMD1, AMH, AMPD1, AMPD2, ANKRD27, ANXA3, AOPEP, AP1M2, AP2S1, AP4S1,
APAF1, APOC2, APPBP2, AQP7, ARF1, ARHGAP25, ARHGEF40, ARID1A, ARL3, ARMC8, ARSB, ASAP3, ASB1, ASNS, ATP4B, ATP5MJ, ATP8B2, ATP8B4, BABAM2, BICD2, BLCAP, BLK, BLOC1S1, BMP5, BNC1,
BOP1, BPHL, BRD3, BTN3A1, C1orf159, C2, C2CD2, CACNA1C, CACNB1, CACNG2, CACYBP, CAD, CALD1, CALML3, CALR, CAMK2G, CAPN1, CAPZB, CASP10, CBX3, CCDC85B, CCDC92, CCL5, CCT8L2, CCZ1,
CD207, CD44, CD47, CD52, CD6, CD84, CDC14A, CDC16, CDC42EP4, CDH18, CDHR5, CDK19, CDKL5, CDR2, CDV3, CENPA, CENPE, CEP83, CES3, CFDP1, CHAT, CHD4, CHP2, CLCA1, CLIC3,
CLXN, CNOT6, CNTLN, COA1, COL10A1, COL11A1, COL16A1, COL1A1, COL4A3, COL4A6, COL5A1, COMMD4, COMMD8, COPB2, COPE, CPSF1, CPSF7, CREBBP, CROCC, CRYZ, CSPG5, CTAG2, CTRL, CUL9, CYB561,
CYFIP2, CYP1A1, DAXX, DBN1, DCAF7, DCAF8, DCAKD, DCK, DDOST, DDX18, DDX3X, DEGS1, DEPDC5, DGKA, DLD, DNAJC12, DNAJC6, DSCC1, DUSP3, DUSP4, EAF2, EED, EHBP1, EIF2B3, EIF4G1,
ELF4, ELMO1, EML3, EPHA4, EPHB1, EPO, EPRS1, ESRRG, EXOSC4, FAM13A, FAM149A, FAM163A, FAM215A, FAM50A, FASTKD2, FBXW4P1, FCAR, FERMT2, FGA, FGF18, FGFR1, FGFR2, FGFR3, FKBP1A, FLRT2,
FN1, FOXG1, FPGT, FRAT2, FRMPD4, FUBP1, FXR2, FXYD6, FXYD7, GAA, GABRP, GABRR2, GAPDH, GCAT, GDI2, GFI1B, GHITM, GINS1, GK, GLOD4, GMIP, GNAS, GNL3LP1, GOLGA7, GP2,
GPATCH3, GPR25, GPX7, GRK3, GTF2A1, GTF2A2, GYG2, H2AC8, H2AZ2, H3C11, H3C8, HADHB, HBB, HCN2, HEG1, HLA-DMA, HMG20B, HOXC4, HR44, HRC, HROB, HS6ST1, HSD17B11, HSD17B12, HSPB1,
IFNA14, IGFBP1, IL1B, IL6, ILRUN, JMJD6, JPT2, KCNA6, KCNN2, KDSR, KIFBP, KNG1, LAGE3, LINC00574, LINC01565, LSR, LYRM1, MACF1, MAPKAPK2, MSH6, MYL9, NDUFS3, NENF, NIPSNAP1, NOSIP,
NPAS2, NPRL3, NRIP1, NTRK2, OXCT1, PCM1, PEBP1, PIGB, POU4F2, POU4F3, PPID, PPP2R5D, PRR15L, PRSS23, PSME2, PTPN1, PTPRC, PUF60, RAB21, RADX, RECK, RFNG, RFX5, RPL23AP7, RPN1,
RUVBL1, SATB1, SH3BP5, SHB, SRC, STAT5B, SUGCT, TAF6, TIMM17B, TMCO1, TMEM242, TOP2A, TXNL4B, UBE2L6, UBE3B, UBE3C, URI1, VAT1, VCAN, VPS72, ZC2HC1C, ZNF395
